Set: CPD001 MCF7 24H-nafronyl oxalate-10.0
Species: Homo sapiens
Database: Enrichr library LINCS L1000 Chem Pert
Set type: genes differentially expressed after treatment with a drug or compound
Resource: https://clue.io/

Up-regulated or higher (39):
- ABCA5 (ATP binding cassette subfamily A member 5)
- ABCA6 (ATP binding cassette subfamily A member 6)
- ADA (adenosine deaminase)
- ADCK2 (aarF domain containing kinase 2)
- AP1G2 (adaptor related protein complex 1 subunit gamma 2)
- APEH (acylaminoacyl-peptide hydrolase)
- ARHGEF10 (Rho guanine nucleotide exchange factor 10)
- ART3 (ADP-ribosyltransferase 3 (inactive))
- ATXN2L (ataxin 2 like)
- AURKA (aurora kinase A)
- BNIP3 (BCL2 interacting protein 3)
- CLN8 (CLN8 transmembrane ER and ERGIC protein)
- CRHR2 (corticotropin releasing hormone receptor 2)
- DHX29 (DExH-box helicase 29)
- EGF (epidermal growth factor)
- EHBP1 (EH domain binding protein 1)
- EIF4E (eukaryotic translation initiation factor 4E)
- EPB41L1 (erythrocyte membrane protein band 4.1 like 1)
- FAM234B (family with sequence similarity 234 member B)
- FOXM1 (forkhead box M1)
- GAS2 (growth arrest specific 2)
- GNL3L (G protein nucleolar 3 like)
- GPR65 (G protein-coupled receptor 65)
- IL16 (interleukin 16)
- ITIH3 (inter-alpha-trypsin inhibitor heavy chain 3)
- KAT7 (lysine acetyltransferase 7)
- KCNF1 (potassium voltage-gated channel modifier subfamily F member 1)
- KHDRBS3 (KH RNA binding domain containing, signal transduction associated 3)
- KNL1 (kinetochore scaffold 1)
- LIG3 (DNA ligase 3)
- NOL7 (nucleolar protein 7)
- NRG1 (neuregulin 1)
- ODAD2 (outer dynein arm docking complex subunit 2)
- PLEKHH3 (pleckstrin homology, MyTH4 and FERM domain containing H3)
- PRSS23 (serine protease 23)
- PRY (PTPN13 like Y-linked)
- SFN (stratifin)
- TAF7L (TATA-box binding protein associated factor 7 like)
- TP53BP2 (tumor protein p53 binding protein 2)

Down-regulated or lower (110):
ABCC6, ABCC8, ABCD1, ABR, ACADL, ACAT2, ADAM5, ADGRB1, ADM, ADRB2, ADSS2, AGER, AHCYL2, AKAP13, AKAP7, AKAP9, ALCAM, ALOX5AP, AOC4P, AP1S2, APOOL, ARHGAP35, ARHGEF18, ATF7IP, ATP2A3,
BCLAF1, BMAL1, BTK, C2CD5, CAB39, CACNB1, CAMK2A, CAMK2B, CAV1, CCDC25, CCL5, CCNL1, CD58, CDC27, CEACAM1, CELP, CHD3, CHRNG, CLUL1, CMPK1, COPS8, CPNE3, CREBBP, CRLF3, CROCC,
CSGALNACT2, CTNNA1, CXCR1, CXCR4, DBP, DCPS, DDX19A, DLEC1, DNAJC2, DPT, DRD1, E2F2, EBP, EHMT1, ELK1, ERAP1, FAM53B, FBXL15, FBXO9, FMO2, FRZB, FUBP1, GLUD1, GNAS, GNPAT,
GYG2, H2BC8, HGFAC, HIVEP2, HNRNPH2, INPP1, ITCH, ITFG1, KHDC4, KLHL9, LSR, MTCL1, NRCAM, NRSN2, NUP93, OXA1L, P2RX2, PGAP4, PIN1, PRB1, PROM1, PSME2, PWP1, RAB3GAP1, RASGRF1,
RETREG2, RXYLT1, TMEM156, WASHC4, WIPF2, ZNF132, ZNF148, ZNF586, ZNF783, ZNHIT2
